Gene set: CPC020 HA1E 6H-vorinostat-10.0
Species: Homo sapiens
Database: Enrichr library LINCS L1000 Chem Pert
Set type: genes differentially expressed after treatment with a drug or compound
Resource: https://clue.io/

Up-regulated or higher (145):
- ABCF2 (ATP binding cassette subfamily F member 2)
- ACADL (acyl-CoA dehydrogenase long chain)
- ACOX1 (acyl-CoA oxidase 1)
- ADAMTS7 (ADAM metallopeptidase with thrombospondin type 1 motif 7)
- AHCYL2 (adenosylhomocysteinase like 2)
- AKAP9 (A-kinase anchoring protein 9)
- ALCAM (activated leukocyte cell adhesion molecule)
- ALDOB (aldolase, fructose-bisphosphate B)
- ANKRA2 (ankyrin repeat family A member 2)
- AOX1 (aldehyde oxidase 1)
- AP1S1 (adaptor related protein complex 1 subunit sigma 1)
- AP1S2 (adaptor related protein complex 1 subunit sigma 2)
- AP3S2 (adaptor related protein complex 3 subunit sigma 2)
- APAF1 (apoptotic peptidase activating factor 1)
- APBA1 (amyloid beta precursor protein binding family A member 1)
- APOE (apolipoprotein E)
- APOOL (apolipoprotein O like)
- AQP4 (aquaporin 4)
- AR (androgen receptor)
- ARHGAP28 (Rho GTPase activating protein 28)
- ARHGAP35 (Rho GTPase activating protein 35)
- ARL4C (ARF like GTPase 4C)
- ARPP19 (cAMP regulated phosphoprotein 19)
- ASAP3 (ArfGAP with SH3 domain, ankyrin repeat and PH domain 3)
- ATP6V0E1 (ATPase H+ transporting V0 subunit e1)
- AURKA (aurora kinase A)
- BABAM2 (BRISC and BRCA1 A complex member 2)
- BMP10 (bone morphogenetic protein 10)
- BNIP3 (BCL2 interacting protein 3)
- C2CD2L (C2CD2 like)
- CA12 (carbonic anhydrase 12)
- CACNA1D (calcium voltage-gated channel subunit alpha1 D)
- CAT (catalase)
- CCDC144A (coiled-coil domain containing 144A)
- CCNA1 (cyclin A1)
- CD164 (CD164 molecule)
- CD69 (CD69 molecule)
- CD8B (CD8 subunit beta)
- CDO1 (cysteine dioxygenase type 1)
- CELSR3 (cadherin EGF LAG seven-pass G-type receptor 3)
- CEP290 (centrosomal protein 290)
- CFH (complement factor H)
- CHMP4A (charged multivesicular body protein 4A)
- CLEC4A (C-type lectin domain family 4 member A)
- CMPK1 (cytidine/uridine monophosphate kinase 1)
- COBLL1 (cordon-bleu WH2 repeat protein like 1)
- COL18A1 (collagen type XVIII alpha 1 chain)
- COL1A1 (collagen type I alpha 1 chain)
- COPS7B (COP9 signalosome subunit 7B)
- COPS8 (COP9 signalosome subunit 8)
- COPZ2 (coat protein complex I subunit zeta 2)
- CPNE3 (copine 3)
- CPNE6 (copine 6)
- CRISP1 (cysteine rich secretory protein 1)
- CRY2 (cryptochrome circadian regulator 2)
- CTNNA1 (catenin alpha 1)
- CYP1A2 (cytochrome P450 family 1 subfamily A member 2)
- DAG1 (dystroglycan 1)
- DDX27 (DEAD-box helicase 27)
- DDX52 (DExD-box helicase 52)
- DHRS12 (dehydrogenase/reductase 12)
- DLEC1 (DLEC1 cilia and flagella associated protein)
- DMTN (dematin actin binding protein)
- DNAH3 (dynein axonemal heavy chain 3)
- DPT (dermatopontin)
- DSG2 (desmoglein 2)
- DST (dystonin)
- EBP (EBP cholestenol delta-isomerase)
- EDA (ectodysplasin A)
- EIF2D (eukaryotic translation initiation factor 2D)
- ELK1 (ETS transcription factor ELK1)
- EN1 (engrailed homeobox 1)
- ESR1 (estrogen receptor 1)
- ESRRA (estrogen related receptor alpha)
- FAM53B (family with sequence similarity 53 member B)
- FASTKD5 (FASTK mitochondrial RNA regulator 5)
- FBXL6 (F-box and leucine rich repeat protein 6)
- FSHB (follicle stimulating hormone subunit beta)
- GADD45A (growth arrest and DNA damage inducible alpha)
- GALR3 (galanin receptor 3)
- GAR1 (GAR1 ribonucleoprotein)
- GNA14 (G protein subunit alpha 14)
- GNA15 (G protein subunit alpha 15)
- GNAI3 (G protein subunit alpha i3)
- GOLGA1 (golgin A1)
- GP2 (glycoprotein 2)
- GULP1 (GULP PTB domain containing engulfment adaptor 1)
- GYG2 (glycogenin 2)
- HES1 (hes family bHLH transcription factor 1)
- HSD17B12 (hydroxysteroid 17-beta dehydrogenase 12)
- HSPH1 (heat shock protein family H (Hsp110) member 1)
- IGHM (immunoglobulin heavy constant mu)
- IL6ST (interleukin 6 cytokine family signal transducer)
- INE1 (inactivation escape 1)
- ITGA2B (integrin subunit alpha 2b)
- ITSN1 (intersectin 1)
- KAT2B (lysine acetyltransferase 2B)
- KCNN4 (potassium calcium-activated channel subfamily N member 4)
- KDM6A (lysine demethylase 6A)
- KDR (kinase insert domain receptor)
- KLHL20 (kelch like family member 20)
- KLHL26 (kelch like family member 26)
- KRT31 (keratin 31)
- MCOLN1 (mucolipin TRP cation channel 1)
- MELK (maternal embryonic leucine zipper kinase)
- MIF (macrophage migration inhibitory factor)
- MLLT11 (MLLT11 transcription factor 7 cofactor)
- MTERF3 (mitochondrial transcription termination factor 3)
- NABP2 (nucleic acid binding protein 2)
- NAXD (NAD(P)HX dehydratase)
- NCR3 (natural cytotoxicity triggering receptor 3)
- NFIB (nuclear factor I B)
- NOLC1 (nucleolar and coiled-body phosphoprotein 1)
- NOTCH1 (notch receptor 1)
- NR0B1 (nuclear receptor subfamily 0 group B member 1)
- NR0B2 (nuclear receptor subfamily 0 group B member 2)
- NRG1 (neuregulin 1)
- NRSN2 (neurensin 2)
- NUBP2 (NUBP iron-sulfur cluster assembly factor 2, cytosolic)
- OR1D2 (olfactory receptor family 1 subfamily D member 2)
- P2RY2 (purinergic receptor P2Y2)
- PGM1 (phosphoglucomutase 1)
- PLS1 (plastin 1)
- PLXDC1 (plexin domain containing 1)
- PLXNA1 (plexin A1)
- PLXND1 (plexin D1)
- PPIG (peptidylprolyl isomerase G)
- PRKCQ (protein kinase C theta)
- PROS1 (protein S)
- PSMA7 (proteasome 20S subunit alpha 7)
- PTPRCAP (protein tyrosine phosphatase receptor type C associated protein)
- QTGAL (queuosine-tRNA galactosyltransferase)
- RAB3GAP2 (RAB3 GTPase activating non-catalytic protein subunit 2)
- RASA1 (RAS p21 protein activator 1)
- RETREG2 (reticulophagy regulator family member 2)
- RNH1 (ribonuclease/angiogenin inhibitor 1)
- RXYLT1 (ribitol xylosyltransferase 1)
- SOD2 (superoxide dismutase 2)
- SPINK2 (serine peptidase inhibitor Kazal type 2)
- SRC (SRC proto-oncogene, non-receptor tyrosine kinase)
- TMEM97 (transmembrane protein 97)
- TRIM2 (tripartite motif containing 2)
- UBE2C (ubiquitin conjugating enzyme E2 C)
- XK (X-linked Kx blood group antigen, Kell and VPS13A binding protein)
- ZNF862 (zinc finger protein 862)

Down-regulated or lower (87):
- AASDHPPT (aminoadipate-semialdehyde dehydrogenase-phosphopantetheinyl transferase)
- ADGRE3 (adhesion G protein-coupled receptor E3)
- ADM (adrenomedullin)
- AIMP2 (aminoacyl tRNA synthetase complex interacting multifunctional protein 2)
- ANO10 (anoctamin 10)
- AP3D1 (adaptor related protein complex 3 subunit delta 1)
- APC2 (APC regulator of Wnt signaling pathway 2)
- ARID5B (AT-rich interaction domain 5B)
- ARL3 (ARF like GTPase 3)
- ASGR1 (asialoglycoprotein receptor 1)
- ATP2A3 (ATPase sarcoplasmic/endoplasmic reticulum Ca2+ transporting 3)
- ATP6V0E1 (ATPase H+ transporting V0 subunit e1)
- B3GALT1 (beta-1,3-galactosyltransferase 1)
- BAHCC1 (BAH domain and coiled-coil containing 1)
- BLK (BLK proto-oncogene, Src family tyrosine kinase)
- BMP4 (bone morphogenetic protein 4)
- CA3 (carbonic anhydrase 3)
- CACNA1I (calcium voltage-gated channel subunit alpha1 I)
- CASP3 (caspase 3)
- CATSPERB (catsper channel auxiliary subunit beta)
- CD28 (CD28 molecule)
- CEP43 (centrosomal protein 43)
- CLASRP (CLK4 associating serine/arginine rich protein)
- COL6A1 (collagen type VI alpha 1 chain)
- CTRL (chymotrypsin like)
- CYP2A7P1 (cytochrome P450 family 2 subfamily A member 7 pseudogene 1)
- DDX3X (DEAD-box helicase 3 X-linked)
- DDX4 (DEAD-box helicase 4)
- DMAC2L (distal membrane arm assembly component 2 like)
- DYRK1B (dual specificity tyrosine phosphorylation regulated kinase 1B)
- EIF3M (eukaryotic translation initiation factor 3 subunit M)
- EIF4G1 (eukaryotic translation initiation factor 4 gamma 1)
- EIF5B (eukaryotic translation initiation factor 5B)
- EPHA4 (EPH receptor A4)
- EVA1B (eva-1 homolog B)
- EVI2B (ecotropic viral integration site 2B)
- FBXO28 (F-box protein 28)
- FDFT1 (farnesyl-diphosphate farnesyltransferase 1)
- FHL2 (four and a half LIM domains 2)
- FKBP1A (FKBP prolyl isomerase 1A)
- FOXI1 (forkhead box I1)
- GET1 (guided entry of tail-anchored proteins factor 1)
- GNPDA1 (glucosamine-6-phosphate deaminase 1)
- GPR65 (G protein-coupled receptor 65)
- H3C3 (H3 clustered histone 3)
- HACL2 (2-hydroxyacyl-CoA lyase 2)
- HFE (homeostatic iron regulator)
- HINT1 (histidine triad nucleotide binding protein 1)
- HLA-DMA (major histocompatibility complex, class II, DM alpha)
- HUNK (hormonally up-regulated Neu-associated kinase)
- IDUA (alpha-L-iduronidase)
- IFNAR1 (interferon alpha and beta receptor subunit 1)
- JMJD6 (jumonji domain containing 6, arginine demethylase and lysine hydroxylase)
- JPT2 (Jupiter microtubule associated homolog 2)
- KDM3A (lysine demethylase 3A)
- KNG1 (kininogen 1)
- LPCAT4 (lysophosphatidylcholine acyltransferase 4)
- LYRM1 (LYR motif containing 1)
- MAPKAPK2 (MAPK activated protein kinase 2)
- MPP3 (MAGUK p55 scaffold protein 3)
- NOX4 (NADPH oxidase 4)
- NPR2 (natriuretic peptide receptor 2)
- NPRL3 (NPR3 like, GATOR1 complex subunit)
- NUS1P3 (NUS1 pseudogene 3)
- NUSAP1 (nucleolar and spindle associated protein 1)
- PCLAF (PCNA clamp associated factor)
- PPID (peptidylprolyl isomerase D)
- PPP1R13B (protein phosphatase 1 regulatory subunit 13B)
- PTPN1 (protein tyrosine phosphatase non-receptor type 1)
- PTPN13 (protein tyrosine phosphatase non-receptor type 13)
- RABGAP1L (RAB GTPase activating protein 1 like)
- RAC2 (Rac family small GTPase 2)
- RBPMS (RNA binding protein, mRNA processing factor)
- RECK (reversion inducing cysteine rich protein with kazal motifs)
- RFX5 (regulatory factor X5)
- RGS2 (regulator of G protein signaling 2)
- SH3BP5 (SH3 domain binding protein 5)
- TAF6 (TATA-box binding protein associated factor 6)
- TCERG1 (transcription elongation regulator 1)
- TOP2A (DNA topoisomerase II alpha)
- TP53BP1 (tumor protein p53 binding protein 1)
- TRPM3 (transient receptor potential cation channel subfamily M member 3)
- TSKU (tsukushi, small leucine rich proteoglycan)
- UQCRC2 (ubiquinol-cytochrome c reductase core protein 2)
- VIPAS39 (VPS33B interacting protein, apical-basolateral polarity regulator, spe-39 homolog)
- XBP1 (X-box binding protein 1)
- ZNF10 (zinc finger protein 10)
